# colforsin-7104

Organism: Homo sapiens
Source: Enrichr library Old CMAP
Set type: genes differentially expressed after treatment with a drug or compound
Resource: http://www.broadinstitute.org/cmap/

Up-regulated or higher (100):
- ARNT2 (aryl hydrocarbon receptor nuclear translocator 2)
- KDM5C (lysine demethylase 5C)
- KRT6B (keratin 6B)
- CYP3A4 (cytochrome P450 family 3 subfamily A member 4)
- THBS3 (thrombospondin 3)
- DHRS9 (dehydrogenase/reductase 9)
- CD55 (CD55 molecule (Cromer blood group))
- MAP7 (microtubule associated protein 7)
- FEM1B (fem-1 homolog B)
- ARHGAP35 (Rho GTPase activating protein 35)
- PTPN18 (protein tyrosine phosphatase non-receptor type 18)
- COBL (cordon-bleu WH2 repeat protein)
- PRKAB1 (protein kinase AMP-activated non-catalytic subunit beta 1)
- MRPS11 (mitochondrial ribosomal protein S11)
- NAAA (N-acylethanolamine acid amidase)
- TMEM63A (transmembrane protein 63A)
- SQSTM1 (sequestosome 1)
- TNK1 (tyrosine kinase non receptor 1)
- ASPH (aspartate beta-hydroxylase)
- STOM (stomatin)
- C1orf116 (chromosome 1 open reading frame 116)
- STMN1 (stathmin 1)
- ACKR3 (atypical chemokine receptor 3)
- DUSP1 (dual specificity phosphatase 1)
- CD58 (CD58 molecule)
- ISG20 (interferon stimulated exonuclease gene 20)
- TGFB2 (transforming growth factor beta 2)
- ATN1 (atrophin 1)
- PTPRU (protein tyrosine phosphatase receptor type U)
- CRISPLD2 (cysteine rich secretory protein LCCL domain containing 2)
- GRAMD1B (GRAM domain containing 1B)
- KCTD13 (potassium channel tetramerization domain containing 13)
- RGS10 (regulator of G protein signaling 10)
- PCGF2 (polycomb group ring finger 2)
- GLS2 (glutaminase 2)
- NEBL (nebulette)
- CACTIN (cactin, spliceosome C complex subunit)
- FBXW7 (F-box and WD repeat domain containing 7)
- CALCOCO1 (calcium binding and coiled-coil domain 1)
- RAB2A (RAB2A, member RAS oncogene family)
- HTATIP2 (HIV-1 Tat interactive protein 2)
- MLH3 (mutL homolog 3)
- EPHB4 (EPH receptor B4)
- RUNX3 (RUNX family transcription factor 3)
- ASPHD1 (aspartate beta-hydroxylase domain containing 1)
- CEMIP (cell migration inducing hyaluronidase 1)
- NR4A2 (nuclear receptor subfamily 4 group A member 2)
- TMEM242 (transmembrane protein 242)
- E2F4 (E2F transcription factor 4)
- BBS9 (Bardet-Biedl syndrome 9)
- IL33R (interleukin 33 receptor)
- IL11 (interleukin 11)
- TNFSF15 (TNF superfamily member 15)
- SENP6 (SUMO specific peptidase 6)
- MUC3A (mucin 3A, cell surface associated)
- CNNM4 (cyclin and CBS domain divalent metal cation transport mediator 4)
- ATOSB (atos homolog B)
- CTH (cystathionine gamma-lyase)
- CBX4 (chromobox 4)
- ARHGEF4 (Rho guanine nucleotide exchange factor 4)
- PTGES (prostaglandin E synthase)
- HCG2P7
- PTGS2 (prostaglandin-endoperoxide synthase 2)
- TRIM29 (tripartite motif containing 29)
- IDH3G (isocitrate dehydrogenase (NAD(+)) 3 non-catalytic subunit gamma)
- GM2A (ganglioside GM2 activator)
- KMT5A (lysine methyltransferase 5A)
- DBT (dihydrolipoamide branched chain transacylase E2)
- KCNJ2 (potassium inwardly rectifying channel subfamily J member 2)
- HIPK2 (homeodomain interacting protein kinase 2)
- PDE4B (phosphodiesterase 4B)
- EFNA3 (ephrin A3)
- PLEKHM2 (pleckstrin homology and RUN domain containing M2)
- OASL (2'-5'-oligoadenylate synthetase like)
- GPRC5A (G protein-coupled receptor class C group 5 member A)
- KRT8P12 (keratin 8 pseudogene 12)
- NME5 (NME/NM23 family member 5)
- IL15RA (interleukin 15 receptor subunit alpha)
- ATP8B2 (ATPase phospholipid transporting 8B2)
- STC1 (stanniocalcin 1)
- MARK4 (microtubule affinity regulating kinase 4)
- DNAJB9 (DnaJ heat shock protein family (Hsp40) member B9)
- TFDP2 (transcription factor Dp-2)
- DMBT1 (deleted in malignant brain tumors 1)
- AQP3 (aquaporin 3 (Gill blood group))
- CREM (cAMP responsive element modulator)
- BTN3A2 (butyrophilin subfamily 3 member A2)
- GPR137 (G protein-coupled receptor 137)
- HBEGF (heparin binding EGF like growth factor)
- AVPI1 (arginine vasopressin induced 1)
- CLDN8 (claudin 8)
- MAP3K5 (mitogen-activated protein kinase kinase kinase 5)
- SH2D2A (SH2 domain containing 2A)
- ARF6 (ARF GTPase 6)
- LGALSL (galectin like)
- TMEM53 (transmembrane protein 53)
- PPARD (peroxisome proliferator activated receptor delta)
- CSNK1E (casein kinase 1 epsilon)
- SHISAL1 (shisa like 1)
- PTHLH (parathyroid hormone like hormone)

Down-regulated or lower (100):
ABCA3, ADRB2, ANG, AP4M1, ARHGAP10, ARHGEF28, ARID3A, ATAD2B, BAG3, BET1L, BMERB1, BRCA1, CCN1, CCN2, CDK3, CILK1, CPLANE1, DAPP1, DDX60, DENND1B, DUSP6, EEF2KMT, EGLN2, FKBPL, G0S2,
GABPA, GBX2, GIT1, GNAZ, GPATCH3, GUF1, H2AC17, HCFC2, HDAC7, HERC1, HERC6, HLX, IFIT3, IFT88, IL11RA, INHBB, KIAA0513, KIF20A, KLF2, KRT15, KRT86, LOC100288671, MAGI1, MAMLD1, MAP3K20,
MILR1, MINDY3, MMP1, NPY1R, NTSR1, PAFAH1B2, PAX9, PDE12, PDE8B, PDSS2, PLAAT4, PLEKHA2, PPP1R13L, PTGER2, PTX3, QTRT1, RCBTB2, RFTN1, RHOBTB2, SCARA3, SCIN, SECISBP2, SERPINE1, SETD1B, SH3TC2,
SHROOM2, SIX1, SKI, SLC20A2, SLC2A6, SLC31A2, SMU1, STON1, TGS1, TINF2, TMEM121, TMEM156, TMOD3, TNFSF13, TSC22D4, TXLNG, WDR91, WNT7A, ZC3H12A, ZCWPW1, ZNF217, ZNF222, ZNF358, ZNF675, ZNHIT2
